Organism: Homo sapiens
Source: Enrichr library LINCS L1000 Chem Pert
Set type: genes differentially expressed after treatment with a drug or compound
Resource: https://clue.io/

Up-regulated or higher (107):
- POLE2 (DNA polymerase epsilon 2, accessory subunit)
- HFE (homeostatic iron regulator)
- TIGAR (TP53 induced glycolysis regulatory phosphatase)
- CANX (calnexin)
- FDFT1 (farnesyl-diphosphate farnesyltransferase 1)
- COPS7A (COP9 signalosome subunit 7A)
- STK10 (serine/threonine kinase 10)
- DENND2D (DENN domain containing 2D)
- CCKAR (cholecystokinin A receptor)
- ELP4 (elongator acetyltransferase complex subunit 4)
- ASRGL1 (asparaginase and isoaspartyl peptidase 1)
- ZNHIT2 (zinc finger HIT-type containing 2)
- HEMK1 (HemK methyltransferase 1, mitochondrial release factors N(5)-glutamine)
- PMM2 (phosphomannomutase 2)
- ZNF839 (zinc finger protein 839)
- CROCC (ciliary rootlet coiled-coil, rootletin)
- PAIP1 (poly(A) binding protein interacting protein 1)
- DOCK6 (dedicator of cytokinesis 6)
- CAV2 (caveolin 2)
- CCDC22 (CCC complex scaffolding subunit CCDC22)
- CAPG (capping actin protein, gelsolin like)
- GCFC2 (GC-rich sequence DNA-binding factor 2)
- CPT1A (carnitine palmitoyltransferase 1A)
- AKR1C2 (aldo-keto reductase family 1 member C2)
- PACSIN3 (protein kinase C and casein kinase substrate in neurons 3)
- KIAA0753 (KIAA0753)
- CNKSR1 (connector enhancer of kinase suppressor of Ras 1)
- DSTNP2 (DSTN pseudogene 2)
- ASCL1 (achaete-scute family bHLH transcription factor 1)
- ADA (adenosine deaminase)
- CEP83 (centrosomal protein 83)
- GNA15 (G protein subunit alpha 15)
- ETV2 (ETS variant transcription factor 2)
- FSCN1 (fascin actin-bundling protein 1)
- MPIG6B (megakaryocyte and platelet inhibitory receptor G6b)
- SDHAF3 (succinate dehydrogenase complex assembly factor 3)
- SYK (spleen associated tyrosine kinase)
- CACNA1D (calcium voltage-gated channel subunit alpha1 D)
- FBXO9 (F-box protein 9)
- HS2ST1 (heparan sulfate 2-O-sulfotransferase 1)
- ADAP2 (ArfGAP with dual PH domains 2)
- HHEX (hematopoietically expressed homeobox)
- GNAI2 (G protein subunit alpha i2)
- CHEK2 (checkpoint kinase 2)
- GTF2F1 (general transcription factor IIF subunit 1)
- BUB1 (BUB1 mitotic checkpoint serine/threonine kinase)
- COQ8B (coenzyme Q8B)
- APEH (acylaminoacyl-peptide hydrolase)
- PTK2B (protein tyrosine kinase 2 beta)
- ZNF783 (zinc finger protein 783)
- VWA7 (von Willebrand factor A domain containing 7)
- EDEM3 (ER degradation enhancing alpha-mannosidase like protein 3)
- ENDOU (endonuclease, poly(U) specific)
- LINC03124 (long independently transcribed non-coding RNA 3124)
- ST6GAL1 (ST6 beta-galactoside alpha-2,6-sialyltransferase 1)
- CDHR1 (cadherin related family member 1)
- ATXN10 (ataxin 10)
- EZH1 (enhancer of zeste 1 polycomb repressive complex 2 subunit)
- SMARCA4 (SWI/SNF related BAF chromatin remodeling complex subunit ATPase 4)
- PPARG (peroxisome proliferator activated receptor gamma)
- TKFC (triokinase and FMN cyclase)
- JUN (Jun proto-oncogene, AP-1 transcription factor subunit)
- ESR1 (estrogen receptor 1)
- SZRD1 (SUZ RNA binding domain containing 1)
- ATP2B1 (ATPase plasma membrane Ca2+ transporting 1)
- TRIM13 (tripartite motif containing 13)
- ABI2 (abl interactor 2)
- PRKAG2 (protein kinase AMP-activated non-catalytic subunit gamma 2)
- DNMT3L (DNA methyltransferase 3 like)
- ELAVL1 (ELAV like RNA binding protein 1)
- APOE (apolipoprotein E)
- ZNHIT6 (zinc finger HIT-type containing 6)
- CLASP2 (cytoplasmic linker associated protein 2)
- AMDHD2 (amidohydrolase domain containing 2)
- ZNF79 (zinc finger protein 79)
- EEF1D (eukaryotic translation elongation factor 1 delta)
- FRS2 (fibroblast growth factor receptor substrate 2)
- LMO4 (LIM domain only 4)
- GATD3 (glutamine amidotransferase class 1 domain containing 3)
- CRBN (cereblon)
- DCAF10 (DDB1 and CUL4 associated factor 10)
- GNAZ (G protein subunit alpha z)
- CAV3 (caveolin 3)
- FAAP100 (FA core complex associated protein 100)
- DAPK1 (death associated protein kinase 1)
- ZSCAN12 (zinc finger and SCAN domain containing 12)
- CREB1 (cAMP responsive element binding protein 1)
- STXBP2 (syntaxin binding protein 2)
- C5 (complement C5)
- ERLIN1 (ER lipid raft associated 1)
- HEBP1 (heme binding protein 1)
- THAP11 (THAP domain containing 11)
- HSD17B11 (hydroxysteroid 17-beta dehydrogenase 11)
- CCL25 (C-C motif chemokine ligand 25)
- GTSE1 (G2 and S-phase expressed 1)
- CCNA2 (cyclin A2)
- DPM2 (dolichyl-phosphate mannosyltransferase subunit 2, regulatory)
- PCK2 (phosphoenolpyruvate carboxykinase 2, mitochondrial)
- CFLAR (CASP8 and FADD like apoptosis regulator)
- COL1A1 (collagen type I alpha 1 chain)
- ZNHIT3 (zinc finger HIT-type containing 3)
- BCR (BCR activator of RhoGEF and GTPase)
- CALM1 (calmodulin 1)
- ITGAE (integrin subunit alpha E)
- SEPTIN6 (septin 6)
- CUL5 (cullin 5)
- BICRAL (BICRA like chromatin remodeling complex associated protein)

Down-regulated or lower (258):
AASS, ABCC8, ACAD8, ACOT13, ACOT7, ACTA1, ACTB, ACTR3, ACTR5, ADAM5, ADAMTS7, ADCK2, ADCY1, ADGRA2, ADGRE3, ADRB2, AEBP1, AGGF1, AHCYL2, AKR1C1, ALAD, ALOX12, ALOX12B, ALOX5, AMBRA1,
AMD1, AMH, ANAPC5, ANGPT2, ANKHD1, ANKLE2, ANKRD12, ANKRD2, ANKRD27, ANXA11, ANXA5, AP4S1, APAF1, APOA1, APPBP2, APRT, ARAP3, ARFGEF2, ARHGAP25, ARHGAP26, ARHGDIA, ARHGDIB, ARHGEF10, ARHGEF40, ARL1,
ARMC8, ARSB, ASB1, ASNS, ASTN1, ASXL1, ATP5MJ, ATP6AP2, ATP6V0A1, ATP6V1D, ATP8B4, ATP9A, ATXN2, AURKA, AVEN, BACH1, BAD, BCAR3, BCL2, BCL6, BICD2, BMAL1, BRD3OS, BTD, BTN3A1,
C2CD2, C7, CACNA1I, CACYBP, CAD, CALM1, CALU, CASP7, CCND2, CCNK, CD47, CD6, CD84, CDC123, CDC14A, CDC16, CDC42EP3, CDH18, CDKL5, CEBPB, CENPA, CEP170, CES1, CES3, CETP,
CHD9, CHRNA4, CHST3, CIAO3, CLCNKB, CLDN11, CLDN9, CLTC, CNIH1, CNOT4, CNOT8, COA1, COL4A6, COL5A1, COPE, COPS7B, COPS8, COX5B, COX6A1, CRISP3, CRK, CXCL1, CYP2C9, DAXX, DBN1,
DCAKD, DDX27, DEGS1, DFFB, DICER1, DLX4, DNAAF1, DOT1L, DUSP7, DYNC1H1, EED, EGFR, EIF4EBP1, EIF4G1, EIF5A, ELMO1, ESRRA, ETF1, EXTL1, FAM215A, FERMT2, FGF18, FGFR2, FGFR3, FLAD1,
FOLH1, FRAT1, FRAT2, FUBP1, FUT2, FXYD3, GABRG2, GAPDH, GAS7, GDF2, GFI1B, GK, GMIP, GML, GMPR2, GNAS, GNB3, GP9, GPATCH3, GPLD1, GPM6A, GPRASP3, GPX7, GSTA1, GTF2A1,
GTPBP4, GUCA2B, GUCY1A2, H2AC4, H2AC6, H2AC8, H2BC5, HAL, HAMP, HIF1AN, HNRNPC, HOXC4, HPCA, HPGDS, HROB, IFI44L, IKBKE, IL1B, IL1R1, ITGA2, ITGB3BP, ITGB5, ITGBL1, JAG1, JMJD6,
KCNK15, KIR2DS5, KNG1, KRT19P2, LAGE3, LAMA3, LHX1, LINC00574, LSR, MACF1, MARS1, MBTPS1, MPP3, MRM2, NENF, NR4A3, NRG1, NRP1, ODAD2, ODR4, OR7C1, OXCT1, PAFAH1B3, PATJ, PDE4DIP,
PIGF, PNMT, POP4, PPP1R13B, PRUNE1, PSME2, PTPN21, PTPRC, PTPRJ, RABEPK, RAD9A, RPL39L, RPN1, SACK1E, SATB1, SHC1, SLCO5A1, SMIM2, STAT5B, TAFAZZIN, TEX41, TGFBR2, TIMM17B, TOX4, TRAM2,
TRAPPC6A, TSLIG2, WASF3, XBP1, YKT6, ZC2HC1C, ZNF10, ZNF83

Gene list: CPC002 HCC515 24H-fccp-10.0
